# CS

Organism: Homo sapiens
Source: Harmonizome dataset LINCS L1000 CMAP CRISPR Knockout Consensus Signatures
Set type: gene perturbation
Association: gene-gene associations by differential expression of gene A following perturbation of gene B
Measurement: gene expression by L1000 assay

citrate synthase. The protein encoded by this gene is a Krebs tricarboxylic acid cycle enzyme that catalyzes the synthesis of citrate from oxaloacetate and acetyl coenzyme A. The enzyme is found in nearly all cells capable of oxidative metablism. This protein is nuclear encoded and transported into the mitochondrial matrix, where the mature form is found. [provided by RefSeq, Jul 2008] (NCBI Entrez Gene Database, 1431)

Increased expression (250):
LIMCH1, ABHD6, DKK1, CXCL14, GPC3, SFRP1, KRT23, BAMBI, RTN2, HACD3, RAP2A, DNAJA3, TIMM9, CAST, NR2F2, TGFB1, TSPYL5, CTSZ, NIBAN1, CSRP3, MGP, CITED2, GATAD2A, COL4A3, SOX9,
PEG10, NTS, PHACTR2, H1-0, GLS, FLRT3, SPRY2, LGALS3, EXT1, CNN3, PHLDA1, SYNGR2, GPX3, NFATC3, CGA, TNC, TPD52L1, FST, PPP1R3C, CD44, TTN, RFTN1, RGS13, RAB14, ZNF148,
P2RX5, EIF1AX, RAD23B, MMP9, NELL1, PMM2, BMP2, FBN2, TUBA4A, SERPINB8, ZNF91, SMARCA1, APH1A, SOBP, ARPP19, DAZAP1, TFPI2, EIF5B, FJX1, PFN2, TPBG, PRKD3, PSTPIP2, ADGRL2, NAV2,
ARMCX2, PCDH17, SLC27A2, IL17RB, LRP5, ZFP36L1, RDX, AZGP1, HNRNPA0, MYH11, EGFR, RHOBTB3, GABRE, IGFBP5, FKBP10, EXOSC4, WIF1, RND3, SNX11, GNA11, CRIM1, SPIN1, CNTN1, CARD10, PKM,
TLN1, ACTN4, NOTCH3, POLR3K, IGF2BP3, SMURF2, INPP4B, KPNB1, MGLL, ARHGAP29, PIN1, ABCC3, KIF5B, EPS8, LRRC17, PDGFC, NREP, OSBPL10, SGCE, AXIN1, EREG, SLBP, TM4SF1, UCHL5, ADGRE5,
FOXF1, MN1, BST2, PAX6, VASP, COL2A1, BCAR3, RASGRP3, SRRM2, TNNC1, USP13, SLC37A4, EML4, KYNU, CBX6, SLIT2, LTBP1, ARL6IP5, MYL1, PLK1, DDR2, UNC13B, MNAT1, OLFM1, CEP55,
IFIT1, BTF3P11, TNNI2, MRPL17, HMG20B, SLN, NHS, ACSL4, PDAP1, MBNL1, RNF4, CRABP2, DYNC1LI2, CUTC, ETS1, AFP, SLC7A8, UBA2, CCND2, VEGFA, MTF2, RNF115, CAMKK2, CSNK1E, ZBTB16,
FHOD1, CREB3L2, SLC75A1, ST3GAL5, ENC1, PDHX, PTPN13, TNNI1, CARMIL1, CDC42, TBC1D9, PSMB8, CAPN15, RHOD, NES, TFEB, NPY, ADGRF5, PIP, FOXK2, ZBTB38, AP1S1, TGFB2, PDK3, ACO1,
SYNE1, FOCAD, SRSF1, ARHGDIB, GRK5, NBPF10, PAH, DCBLD2, IDH2, G0S2, BRD2, TMEM248, ANP32E, CAV2, IFI44L, RNF8, MEF2C, PIP5K1A, GSTT1, PELO, POGLUT2, ERH, HBEGF, RBM34, AUTS2,
ITPRID2, VEGFC, TAF15, NUCKS1, BBX, PPP1R1A, MYL2, CALR, HSPB6, NEAT1, SDC2, UNC45A, TCERG1, CRYAB, TMEM259, MEIS2, HSPA1A, EPAS1, CTDSPL, SMS, NPY1R, FLNA, CCNH, TNNC2, KIFC1

Decreased expression (249):
CSTA, ITM2C, JCHAIN, S100A7, FCGBP, C3, SPON1, SELL, CASP10, APOD, IRS2, SCNN1A, S100A8, RNASET2, AEBP1, SLPI, CHI3L1, LTF, CTSK, KRT7, NNMT, GPNMB, ECM2, SCGB2A1, PUF60,
DEFB1, MAN1C1, ZFP36L2, H2AC6, SCN3A, ADI1, IL6R, SORL1, BHLHE41, PRUNE2, RPS4Y1, PI3, KRT6A, SLC38A2, ALDH5A1, SOX17, LCN2, CXCR4, EMX2, POU2AF1, CRIP1, C1S, RTN3, FKBP11, GNAS,
NAMPT, GRB10, THBS2, DCN, MUC5B, TFAP2C, TRAF3IP2, KDM3A, SPARC, KRT19, H1-2, DSP, GPX1, GMPR, S100A9, F13A1, CAPG, FXYD3, LEF1, DPYSL3, CTSB, SLC2A5, DDX11, WASHC4, CPA3,
MFAP5, MSLN, MUC16, DNTT, SERPINA3, SLC15A2, CHST15, WFDC2, TADA2A, PRKAR2B, AGR2, AQP3, CD93, PLXNC1, MLPH, STEAP1, TCTA, ELF3, GZMK, CP, MS4A6A, TLE4, GAS1, DENND2D, TAX1BP3,
ESR1, MUC4, SLC39A8, SOD2, CYFIP1, CCNB1, CEACAM7, ATP6V0E2, PERP, KLK10, C1R, SYNE3, ID4, CDH1, GIMAP4, COG7, SCG5, FCGR2A, S100A14, GREB1, PSCA, APOC1, MME, HTRA1, PTPRN2,
EIF5A, MARCKSL1, PIM2, NID2, NSG1, CLDN10, SRPX, SLAMF7, KLF4, PLP1, BMP7, CD38, RNF144A, RAPGEF2, CDH6, OLFM4, LY6D, ABCA8, ISG20, COL10A1, SERINC5, GAS6, CLEC2B, GAS7, TNFSF10,
CFD, ERGIC3, AHNAK2, GYPC, LY96, TSPAN13, RUBCNL, EVI2A, MEOX2, CDK2AP1, TPSAB1, CMAHP, NRCAM, EYA2, TMEM255A, PMP2, MZB1, EGFL6, YWHAB, ACKR3, S100A12, NAT1, LZTFL1, BAALC, IFI16,
AQP1, HP, FABP7, ZNF423, YBX3, FGF9, MYB, CEMIP, IRF1, TRIB2, APLP2, RESF1, PSIP1, NPC2, CCR2, LSM5, KRT13, KRT6B, SLC22A4, CXCL12, LY75, HLA-DQA1, KRT14, SST, KCNN2,
PCMTD2, SERPINB4, REG1A, FOXO1, CD200, MPHOSPH8, GM2A, LAMA4, H2BC12, CXCL10, NDUFA1, LIMK2, PLTP, GMFG, SERPINA5, PRDX4, PDZK1IP1, FAM3C, EDEM1, HLX, MMP11, SPARCL1, PSAT1, OSR2, IFI27,
NMU, PLLP, PLA2G2A, TAPBPL, RAB22A, CEP57, PELI2, HSD17B4, PTGER4, RNF125, IL10RB, MMP7, S100A2, MYRF, BACH2, CTSE, MYH10, COX6A1, PIP5K1B, ITIH5, CFB, STAU1, MMP1, COX5B

Link: https://ncbi.nlm.nih.gov/gene/1431
